Screen: Regulators of autophagy in H4
Species: Homo sapiens
Database: BioGRID ORCS
Description: targeted mini-pool screen for genes whose depletion results in decreased p62 levels as determined by GFP-tag and FACS sorting
Cells: H4 (Glioma Cell Line)
Setup: Timecourse, 7 Days
Phenotype: protein/peptide accumulation
Library: CRISPRn Minipool (Murphy, 2017) (CRISPRn, knockout, Cas9)
Format: Pool, phenotype screen
Genes scored: 1120
Analysis: DESeq2
Hit criterion: Score.1 (Log2) < -1.0
Study: Goodwin JM (2017), PMID 28877469

Hits (121):
- PDPK1 (3-phosphoinositide dependent protein kinase 1): Log2 -2.89
- TELO2 (telomere maintenance 2): Log2 -1.93
- MTOR (mechanistic target of rapamycin kinase): Log2 -2.67
- RHEB (Ras homolog, mTORC1 binding): Log2 -2.76
- ELOB (elongin B): Log2 -2.21
- PGGT1B (protein geranylgeranyltransferase type I subunit beta): Log2 -2.47
- FERMT2 (FERM domain containing kindlin 2): Log2 -2.42
- TTI1 (TELO2 interacting protein 1): Log2 -2.4
- GSPT1 (G1 to S phase transition 1): Log2 -2.4
- RPP21 (ribonuclease P subunit p21): Log2 -2.23
- RPTOR (regulatory associated protein of MTOR complex 1): Log2 -2.21
- TFAP4 (transcription factor AP-4): Log2 -2.04
- ELOC (elongin C): Log2 -1.88
- THG1L (tRNA-histidine guanylyltransferase 1 like): Log2 -1.87
- ACTR3 (actin related protein 3): Log2 -1.85
- ACTA1 (actin alpha 1, skeletal muscle): Log2 -1.85
- ZPR1 (ZPR1 zinc finger): Log2 -1.82
- RAB5C (RAB5C, member RAS oncogene family): Log2 -1.82
- DCAF7 (DDB1 and CUL4 associated factor 7): Log2 -1.82
- CSNK2B (casein kinase 2 beta): Log2 -1.59
- TTI2 (TELO2 interacting protein 2): Log2 -1.8
- MED18 (mediator complex subunit 18): Log2 -1.79
- MLST8 (MTOR associated protein MLST8): Log2 -1.79
- PI4KA (phosphatidylinositol 4-kinase alpha): Log2 -1.76
- EIF1 (eukaryotic translation initiation factor 1): Log2 -1.14
- MMS19 (MMS19 cytosolic iron-sulfur assembly component): Log2 -1.76
- RBSN (rabenosyn, RAB effector): Log2 -1.76
- ELP5 (elongator acetyltransferase complex subunit 5): Log2 -1.75
- AMBRA1 (autophagy and beclin 1 regulator 1): Log2 -1.51
- CDC42 (cell division cycle 42): Log2 -1.72
- TSC22D2 (TSC22 domain family member 2): Log2 -1.7
- MED20 (mediator complex subunit 20): Log2 -1.69
- NFE2L2 (NFE2 like bZIP transcription factor 2): Log2 -1.68
- TRNT1 (tRNA nucleotidyl transferase 1): Log2 -1.67
- GOLT1B (golgi transport 1B): Log2 -1.66
- TIMM17A (translocase of inner mitochondrial membrane 17A): Log2 -1.66
- NBAS (NBAS subunit of NRZ tethering complex): Log2 -1.63
- ERCC2 (ERCC excision repair 2, TFIIH core complex helicase subunit): Log2 -1.63
- RICTOR (RPTOR independent companion of MTOR complex 2): Log2 -1.61
- TRIAP1 (TP53 regulated inhibitor of apoptosis 1): Log2 -1.41
- GTF2H1 (general transcription factor IIH subunit 1): Log2 -1.6
- YY1 (YY1 transcription factor): Log2 -1.57
- HYPK (huntingtin interacting protein K): Log2 -1.56
- WARS1 (tryptophanyl-tRNA synthetase 1): Log2 -1.54
- ELAC2 (elaC ribonuclease Z 2): Log2 -1.53
- TIMM13 (translocase of inner mitochondrial membrane 13): Log2 -1.51
- POLR3H (RNA polymerase III subunit H): Log2 -1.49
- URM1 (ubiquitin related modifier 1): Log2 -1.49
- DPAGT1 (dolichyl-phosphate N-acetylglucosaminephosphotransferase 1): Log2 -1.47
- MED8 (mediator complex subunit 8): Log2 -1.46
- PCYT1A (phosphate cytidylyltransferase 1A, choline): Log2 -1.17
- DHX36 (DEAH-box helicase 36): Log2 -1.43
- METTL14 (methyltransferase 14, N6-adenosine-methyltransferase non-catalytic subunit): Log2 -1.04
- PPP1R11 (protein phosphatase 1 regulatory inhibitor subunit 11): Log2 -1.42
- IPO9 (importin 9): Log2 -1.42
- SMARCE1 (SWI/SNF related BAF chromatin remodeling complex subunit E1): Log2 -1.42
- SAMM50 (SAMM50 sorting and assembly machinery component): Log2 -1.41
- CRLS1 (cardiolipin synthase 1): Log2 -1.39
- KTI12 (KTI12 chromatin associated homolog): Log2 -1.36
- YARS1 (tyrosyl-tRNA synthetase 1): Log2 -1.36
- PRELID1 (PRELI domain containing 1): Log2 -1.36
- ARPC4 (actin related protein 2/3 complex subunit 4): Log2 -1.34
- ILK (integrin linked kinase): Log2 -1.33
- XRCC6 (X-ray repair cross complementing 6): Log2 -1.33
- GTF2E1 (general transcription factor IIE subunit 1): Log2 -1.33
- ACTR2 (actin related protein 2): Log2 -1.33
- PTPN23 (protein tyrosine phosphatase non-receptor type 23): Log2 -1.32
- GTF2H3 (general transcription factor IIH subunit 3): Log2 -1.32
- PAM16 (presequence translocase associated motor 16): Log2 -1.31
- ELP2 (elongator acetyltransferase complex subunit 2): Log2 -1.3
- PYGO2 (pygopus family PHD finger 2): Log2 -1.3
- DYRK1A (dual specificity tyrosine phosphorylation regulated kinase 1A): Log2 -1.28
- EIF5A (eukaryotic translation initiation factor 5A): Log2 -1.27
- EIF5AL1 (eukaryotic translation initiation factor 5A like 1): Log2 -1.27
- MBNL1 (muscleblind like splicing regulator 1): Log2 -1.26
- UBR5 (ubiquitin protein ligase E3 component n-recognin 5): Log2 -1.26
- NELFA (negative elongation factor complex member A): Log2 -1.25
- ZBTB35 (zinc finger and BTB domain containing 35): Log2 -1.25
- GTF2H4 (general transcription factor IIH subunit 4): Log2 -1.24
- HGS (hepatocyte growth factor-regulated tyrosine kinase substrate): Log2 -1.15
- CTU2 (cytosolic thiouridylase subunit 2): Log2 -1.23
- ALG1 (ALG1 chitobiosyldiphosphodolichol beta-mannosyltransferase): Log2 -1.22
- ARID1A (AT-rich interaction domain 1A): Log2 -1.22
- MCTP1 (multiple C2 and transmembrane domain containing 1): Log2 -1.21
- SEC62 (SEC62 preprotein translocation factor): Log2 -1.21
- ELP1 (elongator acetyltransferase complex subunit 1): Log2 -1.2
- GNB1L (G protein subunit beta 1 like): Log2 -1.05
- GFER (growth factor, augmenter of liver regeneration): Log2 -1.16
- MED24 (mediator complex subunit 24): Log2 -1.15
- GPN3 (GPN-loop GTPase 3): Log2 -1.15
- RPAP1 (RNA polymerase II associated protein 1): Log2 -1.15
- PHF12 (PHD finger protein 12): Log2 -1.14
- WDR24 (WD repeat domain 24): Log2 -1.14
- PPP1R2 (protein phosphatase 1 regulatory inhibitor subunit 2): Log2 -1.14
- CSNK1A1 (casein kinase 1 alpha 1): Log2 -1.14
- MIMS1 (mitochondrial inner membrane structural 1): Log2 -1.14
- NELFCD (negative elongation factor complex member C/D): Log2 -1.14
- TNPO1 (transportin 1): Log2 -1.13
- SMARCB1 (SWI/SNF related BAF chromatin remodeling complex subunit B1): Log2 -1.12
- MED1 (mediator complex subunit 1): Log2 -1.12
- MOCS3 (molybdenum cofactor synthesis 3): Log2 -1.1
- CDIPT (CDP-diacylglycerol--inositol 3-phosphatidyltransferase): Log2 -1.1
- DDX6 (DEAD-box helicase 6): Log2 -1.09
- XPO5 (exportin 5): Log2 -1.09
- EXOC1 (exocyst complex component 1): Log2 -1.09
- GARS1 (glycyl-tRNA synthetase 1): Log2 -1.07
- CPD (carboxypeptidase D): Log2 -1.06
- CIAO1 (cytosolic iron-sulfur assembly component 1): Log2 -1.06
- SERGEF (secretion regulating guanine nucleotide exchange factor): Log2 -1.06
- CRCP (CGRP receptor component): Log2 -1.05
- FOXK1 (forkhead box K1): Log2 -1.04
- AGO2 (argonaute RISC catalytic component 2): Log2 -1.04
- TNRC6A (trinucleotide repeat containing adaptor 6A): Log2 -1.04
- PTK2 (protein tyrosine kinase 2): Log2 -1.04
- AIFM1 (apoptosis inducing factor mitochondria associated 1): Log2 -1.03
- HSPA8 (heat shock protein family A (Hsp70) member 8): Log2 -1.02
- CEP43 (centrosomal protein 43): Log2 -1.01
- RAC1 (Rac family small GTPase 1): Log2 -1
- ACTR3B (actin related protein 3B): Log2 -1
- PPP2R3C (protein phosphatase 2 regulatory subunit B''gamma): Log2 -1
- PDAP1 (PDGFA associated protein 1): Log2 -1
